Pharmacologic Ire1 Xbp1S Proteostasis GSE148802 1
Homo sapiens, Enrichr library RNAseq Automatic GEO Signatures Human

Study: GSE148802
Set type: genes differentially expressed between conditions of a GEO RNA-seq study

Up-regulated or higher (250):
AARS1, AASDH, AKAP17A, ALDH1L2, ALG2, ARF4, ARFGAP3, ARL1, ARMC10P1, ARMCX3, ARRDC3, B3GALT6, BET1, BEX5, CALR, CALU, CANX, CAPN6, CCDC121, CCDC163, CDC6, CDHR1, CDK2AP2, CDRT4, CEP290,
CETN3, CHPF, CKAP4, CLCC1, CMC1, COG3, COPG1, CPT1B, CREB3L2, DEMA1, DNAJB11, DNAJB4, DNAJB5, DNAJB9, DNAJC10, DNAJC25, DNAJC3, DORIP1, EDEM1, EDEM3, EIF1AXP1, EIF2A, EIF2AK3, EMC2, ENSAP2,
EPC1, ERLEC1, ESCO1, FICD, FKBP14, FKBP2, FMO4, FNDC3A, FNDC3B, FRG1BP, GFPT1, GMPPA, GMPPB, GOLGA4, GOLGA5, GOLGB1, GOLPH3L, GORASP2, GRAMD1B, HBP1, HERPUD1, HK2, HMGCS1, HMGN1, HSD17B7,
HSP90B1, HSPA13, HSPA1B, HSPA5, HYOU1, IBTK, ID4, IDI1, IFT74, INSIG1, IVNS1ABP, JUN, KDELR3, KIZ, LARP1B, LMAN1, LMO4, LRIF1, LYSMD3, MANF, MBLAC2, MBNL2, MESD, MGAT2, MIA3,
MIS12, MISFA, MLEC, MND1, MSANTD3-TMEFF1, MSMO1, MSTO2P, MTDH, MTND2P16, MYDGF, MYEF2, NANS, NCSTN, NDUFAF2, NDUFB3, NEFM, NSDHL, NUCB2, OGT, OR7E38P, OSBP, OSMR, OSTC, P4HB, PDIA3,
PDIA4, PDIA5, PDIA6, PDP2, PFDN6, PGM3, PHC1, PLPP5, PLPP6, POLK, POPDC3, PPCS, PPIB, PPID, PREB, PRRC1, PRSS16, PRX, PTMAP5, PTPRA, PTPRD, RAB33B, RAB5B, RGS16, RHEB,
RHEBP2, RIMBP3C, RLN1, RP11-159D12.5, RP11-468E2.2, RP11-619A10.1, RPL26, RPL37, RPS10-NUDT3, RRBP1, RSU1, RUMY1, RUMY3, RWDD2A, SBF2, SCLT1, SDF2L1, SEC23B, SEC24C, SEC24D, SEC61A1, SEC61B, SEC63, SEL1L, SELENOS,
SERF1A, SERP1, SKAP2, SLC10A7, SLC1A4, SLC24A1, SLC33A1, SLC7A11, SMIM14, SMN2, SND1, SPCS2, SPCS3, SPICE1, SPTSSA, SQLE, SRP19, SRP68, SRPRA, SRPRB, SSR1, SSR2, SSR3, SSR4, STT3A,
STX5, SUCO, SURF4, SYVN1, TCEAL8, TCEANC2, TERF2IP, TGDS, THAP5, THOC7, TIMM23B, TLNRD1, TMED10, TMED2, TMED5, TMED7, TMED7-TICAM2, TMEM198, TMEM214, TMEM229B, TMEM39A, TMEM47, TMEM97, TPM1, TRAM1,
TRIM68, TSPYL2, TVP23B, TXNDC11, TXNDC5, UBXN4, UFL1, UFM1, UGDH, UGGT1, ULBP2, UQCRB, UQCRH, USO1, VIPAS39, VPS36, WFS1, XBP1, ZBTB21, ZBTB41, ZBTB8A, ZFC3H1, ZNF441, ZNF512, ZNF550

Down-regulated or lower (250):
ABLIM3, AC026248.1, AC112497.1, AC127070.1, ADCY3, ADNP, ADORA2A, AL023875.1, ALG1, APMAP, ARHGAP22, ARPC5L, ATG4D, ATP6V0D1, AURKB, BAK1, BCAM, BCAS1, BMP6, BZW1P2, CABLES1, CAVIN1, CBX6, CCDC85C, CCND1,
CD59, CDC20, CDK9, CDX2, CEBPA, CENPL, CENPM, CH507-9B2.4, CHMP1A, CMTM3, CNNM4, CNP, COL26A1, COMMD9, COX6A1P2, CRIP2, CRK, CTB-54O9.9, CTD-2192J16.20, CTD-3074O7.11, CTDSP1, CTDSPL, CXXC5, CYP26A1, DDX56,
DGAT2, DIPK1B, DOHH, DRG1, DYRK2, EBLN2, ECI1, EDC4, EEF1A1P12, EFCAB12, EIF3B, EIF4A3, EMILIN3, FAABTP, FAM131C, FAM171A2, FAM174C, FAM53C, FASTKD5, FBXL14, FBXL19, FBXO28, FKBP4, FRMD6, FSCN1,
FZD5, FZD9, GBA1, GEMIN4, GET4, GGA2, GHDC, GJC1, GLUD1, GPR161, GRK2, GRWD1, GTF3C5, GTPBP3, H3P6, HIVEP1, HLA-E, HMOX1, HMX1, IFFO2, IFRD2, IGFBP2, IP6K1, JAGN1, JTB,
KANSL3, KCTD8, KIAA2013, KIRREL1, KLC1, KLHL21, LIMD1, LRATD2, LRFN4, LRP10, LRRC47, LRRC61, LRRC8E, MAF1, MAGEA6, MAML1, MAP3K5, MAPK12, MBD3, MED26, MEPCE, MGAT4B, MGAT4C, MPZL1, MRPL12,
MRPL41, MRPL55, MRPS7, MTCL2, NACC2, NADK, NBPF26, NCLN, NDUFS3, NKX1-2, NOC2LP1, NOTCH1, NOTCH3, NR2F6, NSUN2, OGFR, P3H4, PDE4A, PFDN1, PIGQ, PIM3, PLCD1, PLLP, PLXNA1, POLR3H,
POMK, POP1, POU2F1, PPIF, PPM1H, PPP1R3B, PRCC, PRKCD, PROSER2, PRPF3, PSMD9, PUS1, PWP2, RAB11FIP1, RAB3D, RAPH1, RBM38, RCC1, RCC2, RDH11, RELT, REPIN1, RGS19, RHEBP1, RIMS4,
RITA1, RNASET2, RNF121, RNF8, RP11-140L24.4, RP11-261C10.7, RP11-514P8.7, RP11-544M22.13, RP4-756H11.5, RPP14, RRP1, RRP7A, RTN4RL2, RWDD4P2, SACK1D, SAFB, SAFB2, SCARF2, SEMA3B, SERHL2, SGCE, SH3PXD2B, SLC15A4, SLC19A1, SLC1A1,
SLC25A17, SLC35E4, SLC44A3, SLC6A6, SLX1B, SMG8, SNRNP40, SORD2P, SOX7, SPAG5, SPATA2L, SREBF1, SRSF2, SRXN1, STUB1, SYT2, TAX1BP3, TBC1D13, TBX1, TELO2, THAP11, THEM4, THOC3, TMEM165, TMEM86B,
TMX2P1, TNFRSF10D, TNFRSF12A, TOR1A, TPGS1, TRAF2, TRAPPC3, TRMU, TSEN54, TUBB8P7, TXNIP, UBE2J2, UBE2SP2, UBL4A, URB2, UTP18, VASN, VPS33A, YIF1A, ZBTB2, ZDHHC22, ZFTA, ZNF276, ZNF335, ZNF45
